# tanespimycin-521

Organism: Homo sapiens
Source: Harmonizome dataset CMAP Signatures of Differentially Expressed Genes for Small Molecules
Set type: small molecule perturbation
Association: gene-small molecule associations by differential expression of gene following small molecule perturbation
Measurement: gene expression by microarray

Increased expression (99):
RCAN1, A4GNT, ATP6V0A1, CD5, ALOX5AP, HSPA1A, HERPUD1, ODAD2, TNFSF18, BCAM, DNAJA1, FKBP4, ENGASE, GLS, TMF1, CSRP2, SRSF10, TSPAN32, KIR2DL3, TCF3, IL1RN, SEC23IP, CCN1, PRF1, AGTR2,
H2AC8, CD93, HSPD1, SH3BGR, PHF8, FARP1, PIGV, S100A4, GPR137, TMEM53, MAOA, PARVA, MCOLN3, SERPINH1, PDCD6, ADAM22, RGS11, FUT2, H6PD, CACNA1A, YKT6, GMPPB, MT1F, DOK5, CTTN,
CNNM2, CHORDC1, LRRC20, HTR4, H3C8, AHSA1, CLIC5, CACYBP, DNAJB1, DNAJB5, HSPA4L, PPP2R1B, MBOAT7, HSPH1, STMN4, UGT2B15, HSPA8, HSP90AA1, HSP90AB1, HSPE1, EGFL7, HSPA6, C6, IFNG, IFITM3,
MT1X, RGS2, SDF2L1, TRIM38, MVK, KCNS1, ABHD3, SLC11A1, TUBGCP2, SPON1, NXPH4, SLC5A3, PCP4, MANF, LGALS1, CKS2, IFI35, AAMDC, HSP90B1, ZNF184, H2BC5, DENND3, CALR, STIP1

Decreased expression (100):
ACKR3, ACSBG2, ADGRE5, ANKRD36B, AP1B1, ARHGAP12, ARHGAP29, ARHGEF17, ARHGEF18, ASTE1, ATXN8OS, BIK, CBFA2T3, CCDC85C, CCS, CDK20, CEBPA, CLCF1, CLDN15, CLTCL1, CNTFR, CYP1A1, DCAF4, DCP1A, DGCR11,
DHRS3, DPEP1, EFNA3, ELF4, EPS8L2, EXOC3, FGR, FJX1, FOXD1, FYCO1, GALNT14, GAREM1, GMIP, H2AC17, HIVEP1, ID1, IFIT2, IGKV1D-13, IL4R, KCTD3, KLF10, KLF4, KLHL25, KLHL28, LEMD3,
LMTK1, LRFN4, MACIR, MALL, MAST3, MTARC1, MUL1, MYC, N4BP3, NDC80, NMNAT2, OVGP1, P2RY2, PAGR1, PCOTH, PCSK7, PF4, PFAS, PFKFB3, PGS1, PLEKHA6, POTEKP, PRKCD, PTK6, PUS1,
RASIP1, RCBTB1, RRP1, SCML1, SH3GL1, SLC9A8, SMURF2, SND1, SQOR, STK39, SURF2, SYT2, TBC1D16, TGFBI, TJP2, TNFRSF21, TRIM8, TSEN2, TSKU, TTI1, VTCN1, WNT7A, ZBTB10, ZNHIT2, ZXDC
